Gene list: Foscarnet-350 mg/kg in Saline-Rat-Kidney-1d
Species: Rattus norvegicus
Database: Enrichr library DrugMatrix
Set type: genes differentially expressed in rat or human cells and tissues after a compound
Resource: https://ntp.niehs.nih.gov/drugmatrix/

Up-regulated or higher (333):
Espn, Igfbp5, Pecr, Tmem134, Sumo3, Tacr1, Rdh16, Furin, Pitpnb, Tomm22, Ltbp4, Tff3, Mif, Cpeb4, Ripk1, Tob2, Rpl6, Hp1bp3, Cyp4f6, Rb1, Ctsh, Cox7a2l, Ube2l3, Tspan3, Ftcd,
Tmem50a, Map4k3, Tpcn1, Serp1, Hrg, Ptprj, Mrps33, Gstt3, Adh1c, Creld2, Abcc4, Plpbp, Usp2, Plau, Rab29, Slc4a4, Htra1, Gal, Gucy1b2, Gc, Acy1, Ptcd3, Gpat4, Stmp1, Clcnka,
Slc25a25, Stt3b, Prc1, Popdc2, Spp1, Ivns1abp, P4hb, Tmed2, Plac8, Snip1, Uap1l1, Tns1, Cnn3, LOC103690178, Glul, Hmga2, Larp4b, Fermt2, Ggh, Tpm4, Bckdhb, Timm13, Tagln2, Dsp, Slc6a18,
Ctsd, Sult1a1, Abi1, Bri3, Cycs, Galnt2, Acly, Ptpn6, Hspa5, Haao, Pgap6, Cxcl12, Klf9, Tnfsf12, Sf3b2, Apcs, Eif5, Rtl8a, C10h5orf15, Psme4, Mfn2, Lyplal1, Fgfr2, Apoo, Fhl2,
Wls, Atp5mc2, Ahcy, Pgam1, Tyrobp, Gstp1, Vps72, Fat1, Maf, Pcolce, Kiaa0930, Tsc22d1, Aadat, Baat, Csrp1, Sirt5, Clu, Samm50, Umod, Fbxl14, Atp6v1c1, Fbxw5, UGT1A6, Itm2c, C1qbp,
Sypl1, Atp1b1, Anapc2, Ubqln4, Col6a3, C13h1orf115, Banf1, Fbxl5, Micos10, Med1, Ndrg1, Tgoln2, Gstm1, Kank1, Snrnp27, Ndel1, Herpud1, Sars1, Nt5e, Atp6ap2, Pcbp1, Ehd4, Nr2f6, Rexo2, Slc19a1,
Csde1, Cbx7, Tjp1, Thada, Tmlhe, Rin2, Cbx6, Fbxo7, Bach1, Abcb10, Vdr, Akr1a1, Dhrs3, Septin2, Dus1l, Snx3, Bpnt1, Pmm2, Plcg1, Ctnnal1, Hexa, Vkorc1, Cxxc5, Atp5mc1, Etnk1,
Atp5f1d, Rfk, Pdlim5, Perp, Dusp7, Anp32e, Inhbe, Usp40, Cdc42bpb, Pnrc1, Acp2, Ibsp, Bckdk, Barhl1, LOC690109, Hif1a, Pgk1, Fst, Capn15, Sostdc1, Tln1, Nup155, Dapk1, Hs1bp3, Auh,
Get4, Vdac2, Cnpy3, Ndufs2, Egln1, Sptbn1, Cops9, Hk1, Lrp2, Uso1, Dao, Ppp2r1b, Anpep, Ddx6, Epcam, Efr3a, Txnip, Casp2, Reck, Fth1, Tmem252, Ghdc, Ube2b, Copa, Slc25a3,
Stk10, Tram1, Acsm2, Ddx24, Macrod1, Smndc1, Gclc, Adipor2, Cox5a, Nlgn2, Col4a1, Wdr45, Stmn1, P4ha1, Atp5mc3, Kcna2, Ythdf3, Scn4a, Psmd11, Ammecr1l, Tubb5, Kif21a, Ptpa, Rpp14, Nfe2l2,
Igsf11, Mavs, Zfx, Nptxr, Igfbp3, Kti12, Prkar2a, Eif4g2, Gars1, Cfl1, Nae1, Fbln5, Maf1, Hipk1, Col4a5, Slc25a30, Psat1, Slc37a4, Slc27a2, Tprg1l, Depp1, Hnrnpm, Msl3, Adora3, Psph,
Camk2n1, Atp2b1, Nherf1, Sppl2a, Gpr21, Vmp1, Tbc1d10a, Tsc22d4, Mmp2, Vim, Zfp36l2, Tmem222, Ethe1, Usp5, Isyna1, Myh9, Ndufa10l1, Egf, Eef1b2, Dlat, Tpp1, Galnt11, Slc25a4, Mtarc2, Gatm,
Rps8, Ppp2r2d, Trak1, Slc38a2, Calm3, Abcc1, Bzw1, Id2, Tnc, Zfp36, Babam1, Shmt2, Zc3h15-ps3, Mpst, Dusp2, LOC302085, Ermp1, Ipmk, RT1-Da, Rai14, Clpx, Tceal9, Rack1, Msl2, Uqcrc2,
RT1-DMb, G6pc1, Spp2, Glod5, S100b, Pck1, Lad1, Anapc11

Down-regulated or lower (267):
Mrpl42 Cryz Sirt7 Yipf1 Ndufs7 Tmed7 Kmt5a Abhd14a Adi1 Acsl4 Acadl Rpl10a Dnaja2 Gsta3 Rbbp7 Rpl39 LOC685548 Chmp5 Hip1 Upb1 Tmem223 Comt Wfdc2 Acta2 Cdc50a
Psmd6 RGD1564906 Osgin1 Dynll1 Urod Rpl32 Park7 Fahd2a Pklr Ldhal1 Idh3g Pah Ndufv2 Slc6a8 Agxt2 Rarres2 Cuta Nubp1 Pyroxd2 Ndufb11 Rps6 Psmc2 Timm8a1 Hao2 Emc3
Ldha Rhoa Cisd1 Swi5 Kmt2b Araf Esd Abhd14b Gnmt Rps20 Bnip3l Alas2 Ndufb10 Tnpo3 Diaph1 Kgd4 Slc12a2 Ube2z Rbpms Mrpl30 Taldo1 Calb1 Ttc1 Lamtor1 Nat8f3
Skap2 Src Krt7 Lamtor4 Scoc HIST1H4B Dynll2 Chd1l Tie1 Fuom Ezr Tpt1 Btf3 Psmd4 Cubn Pfdn5 Ephx2 Enpep Mgmt Ldhd Degs1 Dohh G0s2 Slc22a18 Anxa1
Ldhb Ivd Rxrg Atp5po Hibadh Emc2 Cox7b Gss Dnpep Acox1 Slc44a4 Hspa8 Acads Sdcbp Psmb3 Cltrn Fmc1 Bsg Gng13 Bdh2 Mrfap1 Rpl12 Bin1 Atp5pb Prodh2
Ccs Selenof Stx7 Cela1 Khk Kdm4b Pbld1 Prph Nipsnap1 Rpl23 Mtus1 Sparc Defb1 Wdr83os Rpl10 Atp5f1a Kdelr1 Gabarap S100a16 Aldh6a1 Psmc4 Mgat3 Acaa1b Mpp1 Calml4
Rufy1 Cyb5a Arpc1a Ak3 Ubqln1 Polr2i Dmac2 Med20 RGD1561181 Sar1b Gsta2 Mrps7 Ak2 Erp29 Akr7a3 U2surp-ps1 Ppp1ca Asrgl1 Fbp1 Atp6v0e2 Cops6 Ubxn6 Oplah Rida Snrpb
Gadd45gip1 Mpc1 Cog3 Alad Jade1 Sub1 Iah1 Washc3 Lrpap1 Renbp Mrpl17 Sephs2 Tmem150a Txn1 Gpx3 Ran Msrb1 Ccng1 Pxmp4 Cops4 Cstb Uqcc2 L3hypdh Hnrnpf Naxd
Trappc5 Rps19 Ntmt1 Arid2 Odc1 Grn Cs Tmem183a Dph3 Rnps1 Rps11 Mrpl32 Fxyd2 Zfp688 Hspe1 Acaa2 Tmem256 Aldh3a2 Smad5 Selenop Eif4a1 Tmem205 Tst Nudt4 Bmp4
Slc7a12 H1f0 Cyp2e1 Mat2b Grpel1 Lamp1 Ddc Klk1b3 Eif3g Ndufb5 Mbd3 Acss2 Cul3 Nit1 Psma6 Scnm1 Glyatl2 Pccb Atp5mf Sdf4 Isoc2b Wsb2 Sult1c2a Gbe1 Rabl6
Phpt1 Ncbp1 Kctd6 Psmc1 Akr1b1 Serf2 Sdhd Pxmp2 Ubl3 Pgcka1 Nme2 Coprs Tpm2 Rad23b Cog2 Mdh2 Rbpms2
